CPC014 ASC 24H-ei-215-10.0
Homo sapiens, Enrichr library LINCS L1000 Chem Pert

Set type: genes differentially expressed after treatment with a drug or compound
Resource: https://clue.io/

Up-regulated or higher (143):
TRIM13, ANP32A, FCGR2A, PPARG, CASKIN2, ALDH3B2, SLC38A7, SQLE, SRPK3, DTX3, CGGBP1, ITGA8, RREB1, CALU, MAIP1, ITGA7, HNF4A, ZNF132, PMM2, TMT1A, ACTG1, ACSBG1, EIF4EBP1, GTSE1, SMC1A,
UBQLN2, PLS3, TNFRSF4, FZD1, SPPL2B, RNASEH2A, OPRM1, PHKB, CPA4, GYS1, IL6ST, VAPB, PLXNB1, APOC1, CLN3, CYB5A, MTMR8, CHEK1, EMX1, LAMB4, ATXN10, SOD2, SLC38A6, GUCY1B2, EMC7,
ADAMTS7, SYNGR3, CDK4, CD81, ERLIN1, RFX1, CYP2R1, SERPINB3, CDHR1, CDC45, POP5, IRS4, CHMP4A, PTK2B, ALG8, POLR3F, ARID4B, CDH3, C5, ERC2, PODXL, ALMS1, PLSCR2, NUDT7, CAV1,
COPS7A, AQP1, MNAT1, ERAP1, CACNB2, REX1BD, DTL, ANKRD12, DBH, ASB4, RPL31, DDX28, SLC35E2A, KCNQ1, NTRK2, CDADC1, AGBL2, SRC, PPP1R14B, RIMS2, ITPKA, DDX18, ESR1, E2F2, ARL4C,
LILRB3, EPOR, EIF2S2, SNAPC3, CASP4, GUCY1B1, STK10, EP300, AKR1C2, CST8, FLT1, PTMA, CASP6, TRIB3, DHRS12, CEP97, UTP25, BAX, PLXNA1, IFNA2, SLC26A1, EOLA1, RBM15B, PLXDC1, DNMT3L,
CHRNA9, VEGFA, COL1A1, CCL25, ASRGL1, SLC29A1, GLS, STIMATE, DNAH9, PLP1, MVB12B, SLC30A10, HSD17B11, TMEM50A, CDK10, DNAJB4, SLC3A2, PTPRJ

Down-regulated or lower (98):
- FAM120A (family with sequence similarity 120 member A)
- CIZ1 (CDKN1A interacting zinc finger protein 1)
- CYP1A1 (cytochrome P450 family 1 subfamily A member 1)
- PMPCA (peptidase, mitochondrial processing subunit alpha)
- LST1 (leukocyte specific transcript 1)
- TGFBR2 (transforming growth factor beta receptor 2)
- CDKN1C (cyclin dependent kinase inhibitor 1C)
- NR2F6 (nuclear receptor subfamily 2 group F member 6)
- TOP2A (DNA topoisomerase II alpha)
- HNRNPL (heterogeneous nuclear ribonucleoprotein L)
- KRT19P2 (keratin 19 pseudogene 2)
- GFPT1 (glutamine--fructose-6-phosphate transaminase 1)
- NUP133 (nucleoporin 133)
- HTR3A (5-hydroxytryptamine receptor 3A)
- ATOSB (atos homolog B)
- NPBWR2 (neuropeptides B and W receptor 2)
- DUSP7 (dual specificity phosphatase 7)
- ATP6V0E1 (ATPase H+ transporting V0 subunit e1)
- ZSCAN12 (zinc finger and SCAN domain containing 12)
- CHST3 (carbohydrate sulfotransferase 3)
- ST3GAL6 (ST3 beta-galactoside alpha-2,3-sialyltransferase 6)
- CD247 (CD247 molecule)
- CDKN2D (cyclin dependent kinase inhibitor 2D)
- TMEM63A (transmembrane protein 63A)
- EPS8 (EGFR pathway substrate 8, signaling adaptor)
- DCAF8 (DDB1 and CUL4 associated factor 8)
- COX5A (cytochrome c oxidase subunit 5A)
- ITGB3 (integrin subunit beta 3)
- TENT4A (terminal nucleotidyltransferase 4A)
- FEV (FEV transcription factor, ETS family member)
- CD68 (CD68 molecule)
- ATP9A (ATPase phospholipid transporting 9A)
- CLTA (clathrin light chain A)
- DDX27 (DEAD-box helicase 27)
- CALHM2 (calcium homeostasis modulator family member 2)
- BRCA2 (BRCA2 DNA repair associated)
- CTTN (cortactin)
- FXYD7 (FXYD domain containing ion transport regulator 7)
- MELK (maternal embryonic leucine zipper kinase)
- ASGR2 (asialoglycoprotein receptor 2)
- GNAI3 (G protein subunit alpha i3)
- ZSCAN16 (zinc finger and SCAN domain containing 16)
- KBTBD11 (kelch repeat and BTB domain containing 11)
- ZYX (zyxin)
- POP4 (POP4 ribonuclease P/MRP subunit)
- AAK1 (AP2 associated kinase 1)
- PMP22 (peripheral myelin protein 22)
- SHC1 (SHC adaptor protein 1)
- HRH3 (histamine receptor H3)
- ANAPC5 (anaphase promoting complex subunit 5)
- ATXN2L (ataxin 2 like)
- ANK1 (ankyrin 1)
- RACGAP1 (Rac GTPase activating protein 1)
- CUL9 (cullin 9)
- ALDH6A1 (aldehyde dehydrogenase 6 family member A1)
- PRKAR1A (protein kinase cAMP-dependent type I regulatory subunit alpha)
- KIRREL1 (kirre like nephrin family adhesion molecule 1)
- GGA1 (golgi associated, gamma adaptin ear containing, ARF binding protein 1)
- ALDOA (aldolase, fructose-bisphosphate A)
- DRD3 (dopamine receptor D3)
- COPZ2 (coat protein complex I subunit zeta 2)
- CDH10 (cadherin 10)
- FAM234B (family with sequence similarity 234 member B)
- ADK (adenosine kinase)
- CCL5 (C-C motif chemokine ligand 5)
- ATP6V1E1 (ATPase H+ transporting V1 subunit E1)
- APOC4 (apolipoprotein C4)
- LAMP5 (lysosome associated membrane protein 5)
- ITGA2B (integrin subunit alpha 2b)
- HS6ST1 (heparan sulfate 6-O-sulfotransferase 1)
- APC2 (APC regulator of Wnt signaling pathway 2)
- CDC20 (cell division cycle 20)
- EPS15L1 (epidermal growth factor receptor pathway substrate 15 like 1)
- GRN (granulin precursor)
- ASH1L (ASH1 like histone lysine methyltransferase)
- DUSP22 (dual specificity phosphatase 22)
- KIF5B (kinesin family member 5B)
- SHTN1 (shootin 1)
- ABCB6 (ATP binding cassette subfamily B member 6 (LAN blood group))
- CLEC1B (C-type lectin domain family 1 member B)
- CD27 (CD27 molecule)
- SKIC2 (SKI2 subunit of superkiller complex)
- KIF17 (kinesin family member 17)
- SCYL3 (SCY1 like pseudokinase 3)
- CAPRIN1 (cell cycle associated protein 1)
- CITED2 (Cbp/p300 interacting transactivator with ED-rich tail 2)
- ZZEF1 (zinc finger ZZ-type and EF-hand domain containing 1)
- BCLAF1 (BCL2 associated transcription factor 1)
- ARFGAP1 (ARF GTPase activating protein 1)
- GNAS (GNAS complex locus)
- OGFOD1 (2-oxoglutarate and iron dependent oxygenase domain containing 1)
- ATP8B2 (ATPase phospholipid transporting 8B2)
- CLEC2B (C-type lectin domain family 2 member B)
- EMC8 (ER membrane protein complex subunit 8)
- CYP2A7P1 (cytochrome P450 family 2 subfamily A member 7 pseudogene 1)
- NALF2 (NALCN channel auxiliary factor 2)
- GHR (growth hormone receptor)
- NTRK2 (neurotrophic receptor tyrosine kinase 2)
